BRD-K94012289_OSI-027_HME1_24_h_0.37_um
Homo sapiens, Harmonizome dataset LINCS L1000 CMAP Signatures of Differentially Expressed Genes for Small Molecules

Set type: small molecule perturbation
Association: gene-small molecule associations by differential expression of gene following small molecule perturbation
Measurement: gene expression by L1000 assay

Increased expression (103):
ZNF277, RNASET2, BHLHE41, IL1B, REG1A, FBLN1, CADM1, PTHLH, OLFM4, LAMB3, SST, ANXA1, AOX1, CNN1, NOP53, SERPINE2, ANXA4, HACD1, SLC2A10, MAGEA6, LGALS3, SSPN, TUBA1A, EGFR, IGFBP6,
EIF2S3, CD55, FXR1, CXCL8, NAP1L1, AMIGO2, MAGEA3, LYST, VNN1, IGBP1, SNHG32, SQSTM1, SPOCK1, MAFF, ST6GALNAC2, KLF6, DUSP4, RBP4, VAT1, SDC4, ATP8B4, ACTG2, GRN, RGS10, LAMC2,
CAMKK2, IDS, PLEKHA5, NCF2, ANPEP, EIF3E, LAMA3, PLA2G2A, MMP1, TPP1, 1060P11.3, RPL31, CD44, PTGER4, SPATA20, MAP1B, SPON2, TFPI, KIF5C, ETHE1, GSN, RBKS, EFNA1, MTA1, DNAJB2,
HDAC9, TNFSF10, IKZF1, IGFBP5, CCN2, ANK3, SOD2, ADIRF, DMD, TSPAN1, CCNB1IP1, APOD, TPM1, VCAN, JAG1, ANKRD36B, RIOK3, KRT19, MME, PABPC4, ZNF91, SERINC1, EIF4B, CFD, CAMLG,
CXCL5, IGF2BP2, F2RL1

Decreased expression (81):
- ACAT2 (acetyl-CoA acetyltransferase 2)
- APOBEC3B (apolipoprotein B mRNA editing enzyme catalytic subunit 3B)
- AQP3 (aquaporin 3 (Gill blood group))
- ARPC5L (actin related protein 2/3 complex subunit 5 like)
- AURKA (aurora kinase A)
- BCHE (butyrylcholinesterase)
- BIRC5 (baculoviral IAP repeat containing 5)
- BUB1 (BUB1 mitotic checkpoint serine/threonine kinase)
- C1QA (complement C1q A chain)
- CALR (calreticulin)
- CCL19 (C-C motif chemokine ligand 19)
- CCNA2 (cyclin A2)
- CCNF (cyclin F)
- CDC20 (cell division cycle 20)
- CDC25A (cell division cycle 25A)
- CDC7 (cell division cycle 7)
- CDCA3 (cell division cycle associated 3)
- CDK1 (cyclin dependent kinase 1)
- CDKN3 (cyclin dependent kinase inhibitor 3)
- CENPA (centromere protein A)
- CENPE (centromere protein E)
- CIT (citron rho-interacting serine/threonine kinase)
- CKS2 (CDC28 protein kinase regulatory subunit 2)
- CXCL13 (C-X-C motif chemokine ligand 13)
- CXCL9 (C-X-C motif chemokine ligand 9)
- CYP51A1 (cytochrome P450 family 51 subfamily A member 1)
- DDIT4 (DNA damage inducible transcript 4)
- DEPDC1 (DEP domain containing 1)
- DHCR24 (24-dehydrocholesterol reductase)
- DHCR7 (7-dehydrocholesterol reductase)
- DLGAP5 (DLG associated protein 5)
- EBP (EBP cholestenol delta-isomerase)
- EMP2 (epithelial membrane protein 2)
- EZH2 (enhancer of zeste 2 polycomb repressive complex 2 subunit)
- FDFT1 (farnesyl-diphosphate farnesyltransferase 1)
- FOXM1 (forkhead box M1)
- G3BP1 (G3BP stress granule assembly factor 1)
- GBP1 (guanylate binding protein 1)
- GTSE1 (G2 and S-phase expressed 1)
- HMGCS1 (3-hydroxy-3-methylglutaryl-CoA synthase 1)
- HMMR (hyaluronan mediated motility receptor)
- IDI1 (isopentenyl-diphosphate delta isomerase 1)
- IGFBP4 (insulin like growth factor binding protein 4)
- INSIG1 (insulin induced gene 1)
- ITGAE (integrin subunit alpha E)
- KIF18B (kinesin family member 18B)
- KIF20A (kinesin family member 20A)
- LMNB1 (lamin B1)
- LYPD1 (LY6/PLAUR domain containing 1)
- MELK (maternal embryonic leucine zipper kinase)
- MLEC (malectin)
- MSMO1 (methylsterol monooxygenase 1)
- NCAPG (non-SMC condensin I complex subunit G)
- NET1 (neuroepithelial cell transforming 1)
- NQO1 (NAD(P)H quinone dehydrogenase 1)
- PBK (PDZ binding kinase)
- PHGDH (phosphoglycerate dehydrogenase)
- PLK1 (polo like kinase 1)
- POLR3K (RNA polymerase III subunit K)
- PSMD14 (proteasome 26S subunit, non-ATPase 14)
- PTTG1 (PTTG1 regulator of sister chromatid separation, securin)
- RAB5IF (RAB5 interacting factor)
- RAD51C (RAD51 paralog C)
- RGS1 (regulator of G protein signaling 1)
- SCD (stearoyl-CoA desaturase)
- SCML1 (Scm polycomb group protein like 1)
- SDF2L1 (stromal cell derived factor 2 like 1)
- SPAG5 (sperm associated antigen 5)
- SPINK5 (serine peptidase inhibitor Kazal type 5)
- SQLE (squalene epoxidase)
- STEAP1 (STEAP family member 1)
- SUB1 (SUB1 regulator of transcription)
- SUV39H1 (SUV39H1 histone lysine methyltransferase)
- TACC3 (transforming acidic coiled-coil containing protein 3)
- TIMELESS (timeless circadian regulator)
- TOP2A (DNA topoisomerase II alpha)
- TPX2 (TPX2 microtubule nucleation factor)
- TSPAN13 (tetraspanin 13)
- UBE2S (ubiquitin conjugating enzyme E2 S)
- YKT6 (YKT6 vesicular SNARE protein)
- ZWINT (ZW10 interacting kinetochore protein)
